# Budesonide_NCI-H596

Organism: Homo sapiens
Source: Harmonizome dataset Tahoe Therapeutics Tahoe 100M Perturbation Atlas
Set type: drug perturbation
Association: gene-drug perturbation associations by differential expression of gene following drug perturbation
Measurement: gene expression by RNA-seq

Budesonide perturbation in NCI-H596 cell line (Tahoe Therapeutics)

Increased expression (52):
- IGFBP5 (insulin like growth factor binding protein 5)
- SPAG9 (sperm associated antigen 9)
- LDHA (lactate dehydrogenase A)
- PALM2AKAP2 (PALM2 and AKAP2 fusion)
- GPC6 (glypican 6)
- PTGS2 (prostaglandin-endoperoxide synthase 2)
- FN1 (fibronectin 1)
- ATP2B1 (ATPase plasma membrane Ca2+ transporting 1)
- MYO1E (myosin IE)
- PGK1 (phosphoglycerate kinase 1)
- GAPDH (glyceraldehyde-3-phosphate dehydrogenase)
- SEMA3A (semaphorin 3A)
- ITGB1 (integrin subunit beta 1)
- LIMS1 (LIM zinc finger domain containing 1)
- HSP90AA1 (heat shock protein 90 alpha family class A member 1)
- JMJD1C (jumonji domain containing 1C)
- LMO7 (LIM domain 7)
- KMT2E (lysine methyltransferase 2E (inactive))
- HERC4 (HECT and RLD domain containing E3 ubiquitin protein ligase 4)
- MKLN1 (muskelin 1)
- MON2 (MON2 regulator of endosome-to-Golgi trafficking)
- ZFAND3 (zinc finger AN1-type containing 3)
- PDE4D (phosphodiesterase 4D)
- NDRG1 (N-myc downstream regulated 1)
- NPAS2 (neuronal PAS domain protein 2)
- IMMP2L (inner mitochondrial membrane peptidase subunit 2)
- H1-0 (H1.0 linker histone)
- THSD4 (thrombospondin type 1 domain containing 4)
- EPS8 (EGFR pathway substrate 8, signaling adaptor)
- CCNY (cyclin Y)
- AHNAK (AHNAK nucleoprotein)
- SBF2 (SET binding factor 2)
- OGA (O-GlcNAcase)
- AKAP12 (A-kinase anchoring protein 12)
- KCNQ5 (potassium voltage-gated channel subfamily Q member 5)
- PARD3 (par-3 family cell polarity regulator)
- DPP10 (dipeptidyl peptidase like 10)
- PDLIM5 (PDZ and LIM domain 5)
- PITPNC1 (phosphatidylinositol transfer protein cytoplasmic 1)
- RABGEF1 (RAB guanine nucleotide exchange factor 1)
- DST (dystonin)
- SPTBN1 (spectrin beta, non-erythrocytic 1)
- MAML3 (mastermind like transcriptional coactivator 3)
- ANKRD11 (ankyrin repeat domain 11)
- INHBA (inhibin subunit beta A)
- NFAT5 (nuclear factor of activated T cells 5)
- ITGA2 (integrin subunit alpha 2)
- PDE3A (phosphodiesterase 3A)
- AGAP1 (ArfGAP with GTPase domain, ankyrin repeat and PH domain 1)
- CD44 (CD44 molecule (IN blood group))
- YWHAZ (tyrosine 3-monooxygenase/tryptophan 5-monooxygenase activation protein zeta)
- SAMD4A (sterile alpha motif domain containing 4A)

Decreased expression (43):
HSP90B1, EGFR, TRIO, ASPH, KMT2C, EFNA5, NAMPT, TMSB10, RPS3, FAM13A, CD55, IGFBP3, HSP90AB1, PTPN12, ZBTB20, FNDC3B, DLC1, VIM, PABPC1, PDPK1, FMNL2, FAT1, FLNB, ESYT2, WSB1,
MED13L, MT2A, NALF1, PTK2, VMP1, HLA-B, HIF1A, P4HB, CDH13, MMAB, AKAP13, GBE1, MYOF, ERO1A, PTMA, PSD3, COL6A3, COL6A1
